# Implication Sperm Inheritance Traumatic GSE50132 1

Organism: Mus musculus
Source: Enrichr library RNAseq Automatic GEO Signatures Mouse
Set type: genes differentially expressed between conditions of a GEO RNA-seq study

Up-regulated or higher (250):
Abca2 Abhd2 Acadsb Ace Acly Acox3 Adgrg2 Adipor1 Afdn Aff4 Aldh1a1 Aldh1a7 Alkbh5 Amfr Amot Ap1s2 Arf3 Arl4c Ash1l Atp11a Atp2b4 Atp5f1a Atp6ap1 Atp6v0a1 Atrx
Bhlhe41 Cad Calr Caprin1 Cd81 Cdh1 Cdo1 Ceacam10 Cep85 Chd9 Chmp4b Clcn7 Cldn2 Clmn Clptm1l Cltc Cndp2 Creg1 Csde1 Ctnnb1 Ctnnd1 Ctsl Cyb5b Dab2 Dag1
Ddx6 Defb12 Defb20 Defb42 Dnajc10 Dsp Dync1h1 Dynll2 Eef1a1 Eef1d Eef2 Eif1 Eif3a Eif3c Eif4a1 Eif4b Eif4g2 Eif5 Ep300 Etfa Ezr Fads1 Fam3c Fat1 Fkbp4
Fmo13 Fth1 Ftl1 G3bp2 Gaa Gabarap Gfra1 Gja1 Glb1l2 Glul Gm1110 Gm27235 Gm28661 Gm4735 Gm9794 Gnas Gnb1 Golgb1 Gpc4 Gpx5 Hdgf Hdlbp Hectd1 Herc2 Hk2
Hmgn1 Hsp90ab1 Iqgap2 Isyna1 Kcnk1 Kif1b Kif1c Kif5b Krt8 Lamp1 Lap3 Lcn2 Lipg Lman2 Lrba Lrrc59 Lypd8 Macf1 Man1a Manf Map1b Map3k1 Mat2a Med13l Med23
Mia3 Morf4l2 Msi2 Mtus1 Muc15 Muc5b Mycbp2 Myo6 Ncstn Ndfip1 Nfib Noct Npc2 Npm1 Nrip1 Nucb1 Nup188 P4hb Pabpc1 Pafah1b1 Pate13 Pate6 Pdcd6ip Pdha1 Pdzk1
Pebp1 Pgap2 Pgrmc1 Pkp4 Plekha3 Pls3 Prdx6 Prex2 Prom2 Prpf8 Ptgds Ptprj Purb Rab11fip4 Rac1 Ranbp2 Rbp1 Rcn1 Rnf128 Rnf149 Rnf181 Ros1 Rpl10a Rpl13 Rpl13a
Rpl17 Rpl19-ps11 Rpl22 Rpl3 Rpl31 Rpl37a Rpl39 Rpl4 Rpl41 Rpl6 Rpl8 Rpl9 Rplp0 Rps18 Rps2 Rps23 Rps25 Rps26 Rps27 Rps3 Rps6 Scd1 Scube1 Sec31a Sec62
Sema3c Skp1 Slc16a10 Slc38a5 Slc7a5 Snrpb Snx1 Sord Sort1 Spag11b Spink10 Spink11 Srebf2 Srrm1 Srrm2 Ssr1 Ssr3 Stat3 Swi5 Syne2 Tacc1 Teddm1b Tgoln1 Tmbim6 Tmed4
Tmem59 Tmt1a Tnpo2 Lcp1 Tpr Tpt1-ps3 Tram1 Trank1 Trim44 Tspan3 Ubb Ubb-ps Ubc Ubqln1 Ubr4 Uso1 Usp34 Usp9x Wars1 Wbp1l Wfdc10 Ywhae Ywhaz Zbtb20 Zfp185

Down-regulated or lower (250):
Ark2c Garin5a Gpx3 Ubap2l Spryd3 Plau Gid4 Kifc3 Selenop Dnajb2 Pnma8b Tnp2 Cpeb2 Rpl11 Wdtc1 Chd7 Lrrc8b Jup Spaca6 Ccdc9 Trim41 5031439G07Rik Itpr1 Ttll5 Zfp821
Chd2 Celf5 Ptp4a3 Atf5 Ndel1 Tnrc6b Gm904 Clasrp Chd5 Rnf38 Vwa8 Fbxo2 Git1 Akt1s1 Ubr5 4930407I10Rik Ube2d3 Fus Rnf225 Ung Iqcg Herc1 Os9 Pde6a Dact3
Fbxo44 Prm2 Odf2 Hoxb3 Gm10382 Smg1 Cux2 Ahctf1 Gata3os Phrf1 Col15a1 Pim1 Rbm4b Polr2a Col3a1 Lipe Kcnip2 Akna Gnl1 Map4 Acss2 Ttll11 Zic5 Tns1 Crisp1
Sptbn4 Ccdc88c Myo15a Map2k7 Col14a1 Hectd4 Leng8 Cbln1 Naa50 Slc17a7 Kif21b Zfp101 Ppm1b Cpne5 Gm6729 Anxa4 Glis3 Slc39a1 Gm17132 BC005537 P2rx3 Clk2 Map1lc3a Wbp2 Rnase10
Abcf1 Gm5174 Eif4g1 Hydin Calu Ncor2 Ppp1r18 Prm1 Trim17 Tesk1 Ptms Wwp2 Lmtk3 Klc2 Tnfrsf13c Pi4ka Marf1 Flna Clasp1 Gsn Ppp2r3d Bicd2 Zfp217 Mms19 Per1
Atp9a Arhgap23 Acin1 Gm20715 Gm14151 Nup98 Samtor Gpi1 Erf Dot1l Defb48 Apod Arih1 Brpf3 Ggn Evi5l Trio Jund Calb1 Nrdc Sparc Asrgl1 Clip2 Iqce Pgrmc2
Nagk Flnb Hdac4 Slx4 Usp27x Col6a1 Gfy Celf3 Tbc1d17 Zbtb44 Csnk1g2 Vgf Sec16a Cstdc2 B4galnt4 Slc9a1 Oaz1 Pabpn1 Cfl1 Ift122 Serping1 Col1a1 Col26a1 Slc38a6 Gm7389
AW822252 Hdac11 Phf1 Sec61a1 Asap3 Grina Tceanc2 Slit3 Pcbp4 Dpysl2 Plxnb2 Acer1 Zfp219 Iqsec1 Safb Akap12 Ccnd3 Vars1 Sfxn5 Cacnb1 Pecam1 Anxa11 Serpina1f Spata31e2 Lrp1
Ptk2b Dcaf15 Rnf44 Ankrd17 Pkd1l3 Grip2 Supt6 C7 Ascl4 Scfd2 Pcnt Spry2 Osbp2 Zfp513 Bltp1 Clpb Tmem72 RP23-422L16.28 Tnrc18 Atxn2l Creb5 Bcr Pdp2 4921509C19Rik 4921528I07Rik
Wtap Sf1 Tle3 Chd4 Phospho1 Spata31e3 Actn4 C3 Hnrnpa0 Plb1 Spag9 Ubxn6 Gsg1l Amt Katnip Zfp260 Gm12792 Mlph Ankmy1 Sipa1l3 Cd52 Midn RP23-324B16.3 Sart1 Tmem191

Study: GSE50132
